Organism: Homo sapiens
Source: Enrichr library Sciplex Drug Perturbation Signatures 2025
Set type: genes differentially expressed after treatment with a drug or compound
Resource: https://jaspar.elixir.no/

Up-regulated or higher (498):
MSL2 RPLP1 TAC4 STK24 BAZ2B CCS GNGT1 ZBTB44 DECR1 MMS22L MON2 FAM13B NIPBL DOCK8 B2M SDCCAG8 NPL ZBTB2 DHX29 CSTPP1 IWS1 CMC4 PTPRC EXOC6 RSRP1
CCM2 ABCC4 PIK3CA ANKS1A PROS1 ANKFY1 IARS1 NOL10 PRAME MAML3 LETMD1 SNX9 CTDSPL POU2F1 GPR137 KCNMA1 CDH12 NUP54 MPZ ARID1B RAB7A SMG6 PHF21A HACD3 ELOVL7
ELF2 IQGAP2 MICU1 APPBP2 BCL6 USP20 EPS15 GNB1 LRP5 HS3ST3A1 ZCCHC7 ADGRE5 PPM1E LARP4 FGD6 FARSA ATP11C KAT2B PLEKHA5 SORCS1 ZNF490 LOC112694756 CENPP STXBP5 PRKAR2B
CHD6 MAP2K7 PLD3 MREG TFDP2 TNRC18 HIVEP1 BMP2K PTH2R YIF1B STXBP4 RORA ATE1 AFG2A RAB11A RABGAP1L TENM1 ATP6V0D1 ACACA SBNO1 EPC1 PCED1B HERC2 WDR44 RANBP9
TUSC3 MTOR CPPED1 AFF1 PSMC5 PPP3CB AAMDC SPECC1 SOX6 DMWD FTL DHTKD1 ZBTB7A SKP1 MCF2L2 PPP1R14C SRSF4 VPS13B DYNC2I1 MCEE HBZ ABCB9 ITGAV TENT4A RAP1A
RNF111 PIP4K2A NFAT5 TNIK SASS6 TTL DGCR2 MICALL2 MIB1 ADGRV1 P2RX1 ZNF280B TMEM135 E2F3 SSH2 HIBADH ETNK1 COP1 DNAJC1 SLC30A10 MUSK CR1L FLOT2 ZNF782 ACTR3C
DPP8 ACTR3 ANKRD17 MLLT10 RNF24 LARS2 FBXO11 WDPCP RTTN PPP4R1 PPARGC1B VTI1A BICD1 JMJD1C LMBRD1 TSPAN14 NSRP1 ACTR10 NMNAT1 STK38 CBFA2T2 MTPN EXOC4 SLC17A5 KYAT3
ARFGEF1 PPP1R12B ARHGAP24 MLXIP SH3GL3 DLG1 ATG5 SLC25A42 LRRC4B EPB41 PLAUR ERC1 BCAS3 TTC7B SEPTIN7 ZNF655 OGDH KDM4C CBFA2T3 PRR14L ARHGAP6 CHCHD3 U2SURP ANK1 ABHD18
LIMD1 STAG2 MMP12 USP8 RHD AP1S2 PRDX5 EXOC3 ANKRD26 XRN1 MEF2C PRKX HMBOX1 CD151 MBNL1 SNX29 IGF2BP3 PHF20L1 ABCC1 NQO2 MED13L MFGE8 NLK CRPPA ATP11B
FER RNF38 DDX39B RYBP RFX3 ZMYM4 CHST11 SH3GL1 TBC1D5 SCAMP2 AMFR RBMX DCP1A SMARCA2 AMBRA1 TBC1D22B TEX15 NRDE2 NBEAL1 TNRC6B ATP9B ZBTB35 COMMD1 ALOX5 BABAM2
RETREG3 CORO2A AGAP3 FBXO42 ITGB5 TGOLN2 DNM2 TOM1L1 BCOR EPM2AIP1 ZEB2 FAM13A RHOBTB3 MYO3B CREB1 KLHL32 ARHGAP4 WDR7 NPRL3 TMEM245 LAMP2 ARHGAP15 NHSL3 DSCAM ALDH6A1
RAB10 KIF3B DYRK1A CADM2 PLCL1 WDR70 JUP WDR37 ATP5MK CNOT6L CNST RBM33 TATDN3 SLC11A2 SPPL3 MBOAT7 PRMT7 PHC3 ATAD2 SSR2 CD52 VPS13C VIRMA CAP1 SGMS1
GPR158 CTSB PDS5A BCCIP WRN ANK3 ATP6V0B FAXDC2 RABGAP1 CDC42SE2 SMYD3 NCOA1 KEL MRPL20 NACC1 CLHC1 DENND4A CLEC16A WWOX RPS6KC1 ADGRB3 PEAK1 PRPSAP1 CDC27 UTRN
KAT6B HIPK2 RCOR1 UNK HERC4 YWHAE TRPS1 NFATC3 ANGPT1 SLC30A5 FAF1 MCU GSTCD HERC1 ADAT2 PDS5B RALGAPA1 ADAMTS3 FRRS1 MYO19 ZFAND6 ST3GAL2 CA8 PSMB2 HDAC8
UBAP2 INTS6L SLC25A37 MYO1D MROH1 OXSR1 MARCHF3 ARID1A TCF20 OXNAD1 GANC NUP62 F8 H2BC11 DCAKD MOSMO DOCK11 PPP1R12A IPO9 COQ4 SPTAN1 HIBCH DENND5A ZNF445 TTBK2
RPTOR ST6GAL1 SLC25A12 PCMTD1 H2BC8 CYCS RAD51B TRAK1 CUL5 NFATC2 KAZN RBSN CNOT4 ELP4 TUBGCP4 RSPH3 GRIN2D PLCB1 TRANK1 MAPK14 TMEM192 CASP9 CYRIB TBC1D22A UBTF
TBC1D14 KIAA1958 CD84 RHCE WAC ATXN7L1 BPTF CAAP1 ATP6V0A2 HIP1 KIAA1328 ZNF609 PPIA ABHD2 CST3 CPED1 PHIP FAM222B ROBO2 SCAF8 CUX1 SH2B1 PRPF8 PPP1R21 SS18L2
SLCO2B1 PDPR PARD3B FHIT USP48 SETD3 TMED5 SETD2 MIPOL1 ZBTB38 SNX6 SNRPD3 ABL1 STIM2 CERT1 MEIS2 THOC2 KMT2A DMXL1 PRKCB UBE2E1 GALK2 YTHDC2 ASH1L CLCN3
TRAPPC9 CLASP2 GNAQ PAN3 TSC1 AEBP2 PLAA TMEM50B RAD18 DNAJC11 MAP2K5 PIBF1 TTC21B GDNF AKAP9 TANGO2 PCNT GALNT5 ACYP2 SREBF2 DIDO1 GRB2 PTK2B UBE2H PCNX4
ZHX3 MAP3K5 SORBS1 NCEH1 PPP1R9B VWDE SCAMP3 NUMB RAB5A ST8SIA6 ZNF160 INVS MCAM ATP2B4 PRKCA EGF IL10RB ZFPM2 PPP6R3 LRBA ARL15 MAPK8 ATXN7

Down-regulated or lower (499):
AAK1, AARS1, ABCF1, ABL2, ACBD3, ACBD6, ACSL3, ACSL4, ACTN4, ADAM17, ADAM9, ADAR, ADNP, AFF4, AGAP1, AK1, ALDH1A2, ANKRD11, ANKRD12, ANTXR2, ANXA2, AP2B1, ARHGAP11B, ARID4B, ASPM,
ASXL2, ATF5, ATP13A3, ATP2A2, ATP5F1C, ATP5MC2, BACH2, BCAP31, BCAT1, BHLHE40, BIRC6, BLTP1, BRAF, BRWD1, BSDC1, BST2, BUB1, CALR, CALU, CANX, CAPRIN1, CAPZA2, CARS1, CCDC91, CCT2,
CCT3, CCT5, CD44, CDC45, CDKAL1, CELF1, CENPF, CEP170, CEP192, CEP295, CHD1, CHD7, CHD8, CKAP5, CKB, CLIC1, CLIP1, CLIP2, CLSPN, CLTC, CNKSR3, CNOT1, COA1, COA7, COG5,
COLGALT2, COTL1, COX8A, CRKL, CSMD1, CTSC, DAZAP1, DBT, DCAF10, DDI2, DDIT3, DDIT4, DDX52, DDX56, DDX6, DEAF1, DENND1A, DFFA, DIAPH1, DIAPH3, DIP2A, DIP2B, DNAJC2, DNAJC5, DNMT3B,
ECE1, ECPAS, EEA1, EFCAB14, EIF1, EIF2S2, EIF2S3, EIF3B, EIF3I, EIF4E, EIF4G1, EIF4G3, EIF5B, ELOVL5, ENO1, ENPP3, EPRS1, ERCC8, ERGIC1, ERI1, ESYT1, EVL, FAF2, FAM193A, FANCD2,
FANCI, FBXW7, FCHSD2, FDFT1, FDPS, FLNA, FUBP1, FUS, FXR1, G3BP1, GAB2, GALNT1, GALNT11, GALNT2, GALNTL6, GAPDH, GARRE1, GART, GATA2, GCLM, GGA2, GLO1, GLYR1, GNPDA1, GOLGA2,
GOLGA8A, GOLIM4, GPATCH4, GPBP1, GRB10, GTF2H1, GTF2IRD1, HADHA, HAT1, HAUS8, HBG2, HDGF, HDLBP, HEATR1, HECTD1, HEMGN, HM13, HMGA1, HMGCR, HNRNPA3, HNRNPC, HNRNPF, HNRNPM, HNRNPR, HNRNPU,
HNRNPUL1, HSP90AA1, HSP90AB1, HSP90B1, HSPA4, HSPA5, HSPA9, HSPD1, HSPG2, HUWE1, ICAM1, IFT25, IGF2BP1, ILF3, ILRUN, IMMP1L, IMMP2L, INSIG1, IPMK, IQGAP1, IREB2, ITGA5, KANK2, KANSL1, KAT6A,
KCNQ5, KCTD11, KDM5B, KHDRBS1, KIF14, KIF18B, KIF2C, KLHDC10, KLHL22, KNL1, KPNB1, KRT8, LARP1, LARP4B, LARS1, LBR, LDHA, LDLR, LIN54, LMBR1, LMNB1, LNPK, LONP1, LRIF1, LRP8,
LRRC8B, LTBP1, LUC7L, MACROD1, MAML2, MAP1B, MAP2K1, MAP4, MAPK6, MCM3, MCM4, MED13, MED14, METAP1, MGA, MGAT5, MIA3, MKI67, MPHOSPH10, MPZL1, MRPL13, MRPL37, MRPS27, MTCL2, MTHFD1L,
MTRFR, MYB, MYDGF, NALF1, NASP, NCAM2, NCAPD2, NDC1, NDRG1, NDUFAF2, NF1, NFIA, NFX1, NMU, NOC2L, NOL9, NOP58, NPM1, NRAS, NRDC, NUDC, NUP205, NUP214, NUS1, OGT,
OSBP, P4HA1, P4HB, PA2G4, PABPC1, PACSIN2, PARK7, PAXBP1, PDCD11, PDE4DIP, PDIA3, PFN1, PHACTR4, PHGDH, PHKB, PICALM, PIEZO1, PITPNB, PLEKHB2, PNN, POM121C, PPA1, PPP6R2, PRC1, PRDM10,
PRDX1, PRKAR1B, PRKD3, PRKDC, PRKRIP1, PRMT3, PRPF40A, PSMA4, PSMB1, PSMD5, PSME4, PTBP3, PTK2, PTMA, PTP4A2, PTPN2, PTPRA, PTPRR, PUM1, PUM2, QSER1, R3HDM1, RAB11FIP1, RACK1, RAI14,
RB1CC1, RBBP4, RBBP6, RBM3, REPS1, RFC2, RFWD3, RHOA, RICTOR, RIPOR3, RLF, RPL11, RPL14, RPL18, RPL23A, RPL27A, RPL3, RPL30, RPL34, RPL5, RPL8, RPLP0, RPLP2, RPS10, RPS15,
RPS16, RPS18, RPS2, RPS3, RPS5, RPS6, RPSA, RRAS2, RSL1D1, RSRC2, RTN3, RTN4, S100PBP, SACK1A, SAMD4A, SAMSN1, SAPCD2, SCD, SCG3, SCN9A, SEC13, SEH1L, SERBP1, SET, SFMBT2,
SFPQ, SIK3, SIPA1L1, SKIC3, SLC12A2, SLC16A1, SLC20A1, SLC25A13, SLC25A21, SLC25A3, SLC2A3, SLC30A6, SLC31A1, SLC38A1, SLC3A2, SLC6A8, SLC7A11, SLC7A5, SLC7A6, SMARCA4, SMARCC1, SMC4, SMG1, SMG7, SMIM44,
SOS1, SPTBN1, SQSTM1, SRMS, SRPK1, SRRM1, SRRM2, SSBP1, SSBP2, SSBP3, STIP1, STRN3, TACC3, TAF1, TASOR2, TENT2, TES, TFCP2, TFRC, TGFB1, TGFBR1, TGFBR3, THRAP3, TIAM2, TIMP1,
TMEM120B, TMEM181, TMEM209, TMEM273, TMEM33, TMEM41B, TMEM87A, TNPO1, TOMM20, TOP1, TOP2A, TOR1AIP2, TPM3, TPM4, TPP2, TPR, TPX2, TRAFD1, TRAP1, TRIM24, TRIM28, TRIM37, TRMU, TSLIG1, TTC13,
TTC17, TTC27, TUBB, TUBB6, TXN2, TXNRD1, TYW1, UBA6, UBAC1, UBB, UBE2G2, UBE2L3, UBE3C, UBN1, UBQLN1, UBR3, UBR4, UGGT1, UNC13D, UNC5B, UQCRC1, URB1, USO1, USP25, USP32,
USP39, USP6NL, USP7, UTP4, VDAC2, VIM, VMP1, VPS51, WARS1, WEE1, WSB1, XPO1, XPO5, XRCC5, XRCC6, YARS1, YTHDF2, YWHAQ, YY1AP1, ZDHHC14, ZNF106, ZNF292, ZYX, ZZZ3

Gene list: K562 HESPERADIN 10NM 24H
